Organism: Homo sapiens
Source: Harmonizome dataset LINCS L1000 CMAP Chemical Perturbation Consensus Signatures
Set type: small molecule perturbation
Association: gene-small molecule associations by differential expression of gene following small molecule perturbation
Measurement: gene expression by L1000 assay

Increased expression (178):
INSM1, SHOC2, TBCC, HMGCS2, RADX, TAF7L, GAA, MYH7, ANKRD49, FABP4, COPB1, CTR9, LRRC2, PLA2G1B, USP33, VPS8, ZDHHC17, COLEC11, CLCC1, TTR, YIPF4, ANTXR1, TBCCD1, SLC10A3, LGALS4,
SLC16A7, ABCG5, COX7A1, TDG, PKN2, ABCA8, KCNK2, PCYOX1, CDH13, IL1R2, NPR3, SIRT4, TTC3, BBS10, MYOZ2, HPS5, FABP1, DAB2, ETAA1, GHR, CMKLR2, UBE2D3, DACT1, PRPS1, ATXN3,
JAM2, HSD11B2, NDFIP1, LY6H, ENPP2, BCL10, C10orf88, GATA4, SREK1IP1, TOB1, INHBE, BICD1, TM2D3, CPB2, KNG1, DNAJC6, VASH2, MARK3, SLC6A2, MYH13, SMG1, C6orf62, MEF2A, MGAT1, VCPKMT,
KCTD9, PLA2G2A, VBP1, CA3, ACTA2, PAGE1, MACO1, CCL24, RANBP9, WDR47, MTUS2, PCYT1A, RB1CC1, GRB14, LIG4, PDE2A, CEP170, CAMK1D, DUSP9, PRP4K, ATP5PB, HTR2A, PSMG1, CLDN18, SDC2,
LY96, PPP1R3A, TASOR2, HESX1, C6, CEPT1, MYH1, ACAP2, GFOD1, FRYL, AGXT, SPSB1, ZDHHC13, NEK7, RBM12B, RECK, GABARAPL2, BLZF1, B4GALT4, VPS4B, KMT5A, TGDS, ANGPTL8, CA4, EMC2,
AMPD1, ZFYVE21, GARRE1, GREM2, TRIM23, CYP51A1, SLC33A1, KCTD12, DICER1, PDCD1LG2, BST1, FKBP14, CEP152, BCAS2, WNT5A, CYTH1, POLR3F, PCK1, HADHB, TNNI3, SDF2, VNN1, PDE6D, HSD17B2, CNIH4,
RAB1A, HLX, FUBP1, SERINC1, NARF, SORT1, SNX29P2, PNPLA3, BPNT1, KIN, SPINK1, KLHDC8A, MYLK3, BNIP3L, GPN3, HAPLN1, LIN7C, TGFBR1, VAMP7, KLHL7, CHGA, FERMT2, CSRP3, PDGFRA, SLC38A4,
ASS1, PNLIP, EIF4A2

Decreased expression (240):
SLC11A2, PRSS23, SETDB1, EML3, PAX8, SCRN1, RELB, ZNF384, NCR3, PKP4, DCLK1, SALL2, ARHGEF17, GATA2, HDC, ACBD4, TRIM17, BECN1, PLIN2, TMEM121, B3GAT3, PDE4D, PLEKHG3, TNF, ZBED1,
ALDH3B1, SIK3, NOL9, PDZK1IP1, RPRM, ASMTL, SLC1A6, MVB12B, C2CD2, MIPEP, ITGA3, APBA2, TRAPPC9, SAP18, CD8A, NOL6, CYP24A1, CD40LG, DPAGT1, GPR162, C11orf21, PLAAT4, IFT88, KIR3DL3, SNU13,
CD37, MCM7, DECR2, BARX1, TSKU, EGOT, PHLDB1, SEMA4C, IL2RB, TNFSF12, GNLY, DNAJC11, CHD1L, SMG7, FASLG, DNM1, PIGQ, LDHB, SPEN, HSPA1A, ITGAM, CDCP1, ZC3H4, PI15, CD3G,
ANXA1, DLGAP5, ACP6, KCTD14, TFAP4, CTSH, KLRD1, PPP1R26, PMEL, PDE4A, SLC39A1, ALDH3A1, VPS37C, LDOC1, ZNF467, HAAO, ALG12, MCM6, LIMD2, DDR1, JHY, MLPH, OSGIN1, PUM3, SHARPIN,
PRUNE1, KLRB1, BIN2, TMEM258, TSPOAP1, ZNF544, NRSN2, NFKB2, GABRB2, PUDP, NIPSNAP1, POMZP3, SETD1A, GFOD3P, CD207, GDF2, IGHMBP2, TNFRSF14, TSC22D4, IGF2BP1, BMP7, FBRS, TLCD3A, AKR1B1, VWA5A,
ROM1, KIR2DL1, UBXN1, ALK, IL4R, NSMAF, CX3CR1, PDLIM4, AJAP1, HDAC9, ARHGAP26, KAT7, EPN3, KLRK1, CDH6, CASP1, NAA80, MAP3K8, CYP11B2, PARP3, GNAL, C1QTNF3, TACSTD2, TNFRSF1A, HS1BP3,
MRPS2, PBX1, TCIRG1, PAAF1, ATXN10, ZNHIT6, LIN7A, ENTPD1, ALG8, MYL5, CHMP4A, CSF3R, CTNNBIP1, DHRS12, TARP, PDX1, CTBP2, PRKG2, KANK2, GPER1, REC8, H2AJ, LAMA5, RASGRP1, PHB2,
A4GALT, SELPLG, CCDC106, COCH, RFC3, MLLT11, PTGES, VPS11, GM2A, HEY1, NUP155, HSD17B14, PLEKHA5, SNF8, KCNJ16, XYLT2, ZNF532, EPHA4, EFCAB6, GALE, PIERCE1, RPL12, TYR, GALNT14, NXN,
TMEM94, DEXI, PGM1, ZNF606, S100A10, PSMC1, TAPBPL, OPHN1, GTF2IRD1, SRRM2, FCER1A, INPP4B, SEMA3F, B4GALNT1, CORO1A, CYBA, PNKP, RNPEPL1, CPAP, TNFSF10, LYPD3, NME4, CORO7, UBOX5, UCHL1,
LY6E, ADGRE5, PLXDC1, PECR, DNAAF1, ZNF239, HERC6, DNAAF5, MYO1F, CHST12, STRA6, PHYHIP, STOML2, SNX27, PSTPIP1

Gene set: BRD-K44613656
